Silenced gene: ARL14EP
Species: Homo sapiens
Database: CM4AI KOLF21J CRISPRi Gene Perturbation Atlas, Harmonizome

Up-regulated genes (284):
EXOC7, SLC52A1, DYNAP, TAS2R46, RNASE1, PLB1, ASNS, BTNL8, IMPG2, LMO2, PTPN22, FOXP3, TBKBP1, MFNG, DNAH2, OVCH1, PARP3, LAMB4, C1R, LOXL4, CLEC4D, ZNF575, GAGE10, ROR2, HCRT,
RCAN1, HM13, RGSL1, AKR1C4, AZIN2, DRC11, EXTL1, STK32B, DQX1, TP53INP2, C1orf159, TAS2R5, AGTR1, KLHL13, ANKEF1, C8orf33, WASHC5, FRMPD2, SAMTOR, RLN2, PMP2, CFAP276, ECHDC1, TSLIG3A, LYG1,
DENR, HSD17B3, CDC123, SLC22A9, NHLRC1, ABCA9, TAS2R41, INHA, GARIN1A, VTCN1, SFTPB, PPP1R16B, CD22, TLE6, RAPSN, FLI1, ADORA2B, SSX1, EPX, CDX4, TSNAXIP1, VENTX, RHOBTB1, FGF10, CLEC16A,
PARP2, FAM43B, EPCAM, SH2D1A, TRAPPC3L, KCNJ8, ONECUT2, ADGRG1, LRCH1, LY6G5C, C6orf52, ESM1, ZNF471, ANKRD31, SGIP1, HLA-DQB1, AMOT, DDX19A, HTR7, IRX3, MFSD6L, IFIT1B, GCNT3, FAM186A, TLR5,
TMEM235, MANSC4, BTNL9, DNAAF8, LDB3, RGS7, C17orf113, ZNF541, PXDC1, AEN, FAM193A, SCNN1G, SAC3D1, ITGB4, SLC23A1, SLC39A5, TBXA2R, OR52N5, TRAM1L1, DCAF4L1, AGBL3, UGT2B17, PIK3C2G, GLTP, HBD,
PLCD1, UBN1, COL19A1, SP6, ADGRA1, ZNF491, ADGRE1, MYT1L, LSG1, MS4A6A, MSH3, FBXL2, NLRP6, CATSPERQ, PCDHA6, NFE2L2, TECRL, CACNG2, MOG, TMEM255A, TMPRSS11D, BMP8A, MKRN2, EPPIN, NWD1,
PDILT, PARP10, SMIM41, PCDHB13, FBXL19, ZNF200, MARCOL, MIP, SIX4, C5orf58, HK3, IGIP, SSX2IP, PCDHA2, CD248, RNF224, IFI27, S100Z, FIMP1, CRIP1, AXDND1, ZNF75A, DSG1, GDF9, STK16,
PRSS22, PLEK2, FER1L6, TEX13C, CORO6, ABHD15, MAMDC4, NR1I2, SPAM1, GDPGP1, C10orf67, SPMIP3, SPAAR, JADE1, PAGE2B, ZNF443, BCAS1, MRTFB, GPR149, TOP3A, TAF9B, SCUBE2, GJA5, TNFRSF19, ARHGAP36,
SNTN, PLCB1, SERF1A, MUC5B, KCNS1, RFX2, LYST, BMP2, SCARA5, ATG4A, KLK4, CLSTN1, RAB24, OR13A1, SLC22A14, CSPG4, CATIP, MRPL15, GREP1, TLR1, PLIN4, LOC124903233, FERMT3, KREMEN1, CHST5,
FAM13A, EPN1, SAV1, H1-6, FAM209A, HHATL, COX8C, CRYGN, HOXD1, CYP4A22, CD177, HBA2, FYB2, ATP6V1B1, IFIT3, MYH15, ASB9, HUNK, CCDC181, OR13G1, LRRD1, PODN, TMEM117, RUFY4, LEMD2,
SLC22A24, F10, COX20, GJB6, MEIS2, LRRC24, MTNR1B, CEP104, TRPM1, ELMOD3, WDR87, PCDHGA9, VCX, PCDHA3, OR56A3, PPP6R2, IQCE, FAM228A, NLRP10, FNDC8, ASB12, ADAM29, HORMAD2, OC90, ZNF331,
ENTREP1, OR10A2, ANKRD33, CAPRIN1, FGFBP1, VCX3B, VMO1, ZSWIM8, AIPL1
